Gene list: niclosamide-1998
Species: Homo sapiens
Database: Harmonizome dataset CMAP Signatures of Differentially Expressed Genes for Small Molecules
Set type: small molecule perturbation
Association: gene-small molecule associations by differential expression of gene following small molecule perturbation
Measurement: gene expression by microarray

Increased expression (100):
ANKRD28 ARID5B ARL4A BCL2A1 BCL3 BCL6 BIRC3 BTG1 BTG2 C21orf91 CCL20 CD83 CFLAR CLCN6 CLEC7A CLK1 CLK4 CTSK CXCL2 CXCL8 CYLD DDIT3 DMXL2 DUSP10 DUSP2
EHD1 FTH1 GADD45B H2AC14 H2BC12L H2BC21 H2BC5 H2BC6 H4C11 HBP1 HBS1L HIVEP1 HLA-E HNRNPA1 HNRNPD HTR2B ICAM1 IER3 IER5 IFIH1 IL23A JUNB KCNN1 KLHL24 LDLR
LGALS3 MAFF MARCKS MTF1 MZF1 N4BP2L2 NBN NFAT5 NFIL3 NFKB1 NFKB2 NFKBIA NFKBIE NR4A1 NR4A2 P2RX7 PDE4B PILRA PLAUR PNRC1 PPP1R15A PTPRO PTX3 RAPGEF2 RELB
RGS16 RPS11 RSF1 RSL1D1 RSRP1 SAT1 SDCBP SEC24A SEC31B SGK1 SH3BP5 SLC30A1 SMIM7 SOD2 SPON2 SPP1 TANK TNFAIP2 TNFAIP3 TNFAIP6 WASL ZCCHC14 ZFP36 ZNF335 ZNF451

Decreased expression (100):
ABHD11, ACTL6A, ADM, AGPAT5, ALG6, ASPM, ATAD2, BCAP31, BET1, BYSL, C11ORF48, C6orf120, CDK4, CEBPA, CFAP20, CHCHD7, CNP, COPS7A, CYREN, DARS2, DLEU2, DNAJC24, DTL, DYNLL1, E2F8,
EIF4A3, FASTKD3, FEN1, FOXM1, GCLM, GET1, GFI1, GINS1, GINS2, GMCL1, GNG10, GPD1L, HEATR3, HELLS, HIRA, IDH1, IFITM3, INAVA, KIF4A, LBR, MEIS2, MFF, MGRN1, MRPL28, MSRB1,
MTCH2, MYC, NAE1, NAGK, NDUFC1, NDUFC2, NEIL3, NETO2, NIP7, OAT, ODC1, PANK2, PARP1, PBK, PCNA, PEX11B, PFAS, POLA2, POLR1G, PPAN, PRDX4, PWP2, RAD51AP1, RANBP6, RBM14,
RIOX1, RPA1, RRM2, SLC20A1, SLC25A15, SLC25A32, SLC27A2, SLCO4A1, STIL, SUPT16H, TAF11, TASOR2, TFB2M, TGDS, TM9SF2, TMEM168, TMEM186, TSLIG3A, TSPYL1, TWNK, URB2, UTP11, WDR3, ZBED5, ZNF544
